Organism: Homo sapiens
Source: Harmonizome dataset CMAP Signatures of Differentially Expressed Genes for Small Molecules
Set type: small molecule perturbation
Association: gene-small molecule associations by differential expression of gene following small molecule perturbation
Measurement: gene expression by microarray

Increased expression (98):
GNAL MAPK8IP2 TRA2A RANBP1 STK4 CCDC71 TRIM3 HOMER3 SERGEF GGA3 ALDH2 DHODH PENK KLF2 MAP3K9 CRTC1 OR3A3 SH2D3A MINDY3 LIMD2 PPARD MAGI1 SGK2 ELOVL5 HPS1
CDK18 ELSPBP1 IL17RB DLK2 DHX34 ZNF500 EDNRA PTPN21 CYP1A1 ACVR1B EFNA3 ERN2 C1QL1 TMEM209 GPR21 STON1 AMBRA1 BRCA2 CD68 N4BP2L2-IT2 PDGFB RHOT2 GGA2 KCNJ5 KIAA0319L
BTRC IL17RA PDIA2 TNFRSF11B EMID1 KCTD17 C1S GGA1 SLC16A3 ING4 MAP3K12 PLXND1 PDE10A CEP295 TREX1 ZDHHC8BP RUNDC3B RO60 CASP4 TNFRSF8 DEPP1 IL33 OSGIN1 RPL35A APOE
ARL14 BTBD18 SCML2 RECQL5 SQSTM1 SH3BP2 NRP2 PCDHGB5 TM6SF1 FLT4 GPR17 GK YY1 DOCK6 ZFP36L2 FAAP100 PALM CSF1 SFRP4 AP1S1 ENTPD5 MECP2 PICK1

Decreased expression (98):
DEPDC5, PCDH12, HOXC5, PKD1L1-AS1, CXCL3, ARMCX4, PRSS22, BNC1, TNFSF18, TUBA4B, TMEM144, MYOC, SLC16A10, THSD4, ARID5A, AFDN-DT, SENP7, MOXD1, DUSP8, PMCHL1, CD82, MMP15, SERPINI1, PRDM12, FMOD,
ETV6, SOSTDC1, TNNT2, F13A1, VGLL3, ACSBG2, MRPL44, ZNF234, AUTS2, CARF, KANSL1L, PTPRS, SETD1A, TCTN2, ABCG2, IGFBP1, INCENP, BBC3, MLC1, SSR3, FRMPD1, ZNF446, TRAF2, ENOX1, CPLANE1,
IRF2BP1, ZXDB, KCNB1, KLF15, ADRA2B, NAG18, KLHL29, EVI2B, PLCH2, CHRNA9, MBL1P, BEND5, MAPK10, LOC100286895, SMIM14, SYT13, NPHS2, OSMR, PARP6, PARD6A, ANXA10, AGPAT3, POLL, TRIM25, CARD8,
SEMA3E, LYPD3, BMP15, SAA4, CBARP, CEBPA, KREMEN2, APOH, KRT86, ODAD2, XYLT1, ASPSCR1, ABCC2, CBLIF, SPINK5, HHIPL2, BTF3P11, EDIL3, LYZL6, PLA1A, H4C3, TAS2R1, ZNF76

Set: PF-00539745-00-5979
